Organism: Homo sapiens
Source: Harmonizome dataset Tahoe Therapeutics Tahoe 100M Perturbation Atlas
Set type: drug perturbation
Association: gene-drug perturbation associations by differential expression of gene following drug perturbation
Measurement: gene expression by RNA-seq

Increased expression (100):
VIM MT2A SPARC ZFP36L1 B2M POTEF CSTB S100A6 STC1 UBC PTMA FTH1 FTL TOP2A BNIP3L OPTN NPM1 NFE2L1 ARL6IP1 INSIG2 HNRNPH1 ADM SERPINE2 P4HA1 YWHAG
OGA PABPC1 WAC PCBP2 ERO1A PIAS1 TTC3 GPBP1 ARF6 RPL12 DDIT4 EIF1 CNBP RBM25 CYLD LUC7L3 HDGF SETD5 FAM107B DCAF7 SRSF11 HNRNPDL UBE2B MSN UGCG
BASP1 CENPF VDAC1 CDK18 FXR1 MLLT10 EZR MXI1 AKAP12 RAI1 RBPJ ATP2C1 PPP1R15A ARRDC3 PRRC2C KTN1 HMGB2 WSB1 RAB18 GARS1 PTP4A2 PTMS DSPP HSPA9 CCNL1
GPX4 CALR MCFD2 ATP8B1 NFIX ACBD3 RPS6 PDCD4 PDXK ZEB1 CNNM2 CNOT8 HELZ NGLY1 HILPDA SERINC3 UBR2 EXOC1 WDFY1 PABPN1 RPS12 MMP12 MYADM PDIA6 ETS1

Decreased expression (100):
- HSPA5 (heat shock protein family A (Hsp70) member 5)
- PODXL (podocalyxin like)
- DCBLD2 (discoidin, CUB and LCCL domain containing 2)
- NAV1 (neuron navigator 1)
- AHNAK (AHNAK nucleoprotein)
- TRIO (trio Rho guanine nucleotide exchange factor)
- IGFBP3 (insulin like growth factor binding protein 3)
- COL5A1 (collagen type V alpha 1 chain)
- CD44 (CD44 molecule (IN blood group))
- MAP1B (microtubule associated protein 1B)
- THBS2 (thrombospondin 2)
- SERPINE1 (serpin family E member 1)
- CACNA2D3 (calcium voltage-gated channel auxiliary subunit alpha2delta 3)
- ADAMTS6 (ADAM metallopeptidase with thrombospondin type 1 motif 6)
- ZBTB20 (zinc finger and BTB domain containing 20)
- CDH13 (cadherin 13)
- MX2 (MX dynamin like GTPase 2)
- GLIS3 (GLIS family zinc finger 3)
- COL5A2 (collagen type V alpha 2 chain)
- PARP14 (poly(ADP-ribose) polymerase family member 14)
- RUNX1 (RUNX family transcription factor 1)
- SEPTIN9 (septin 9)
- FBN1 (fibrillin 1)
- ARHGEF10 (Rho guanine nucleotide exchange factor 10)
- KCNQ5 (potassium voltage-gated channel subfamily Q member 5)
- AUTS2 (activator of transcription and developmental regulator AUTS2)
- GAPDH (glyceraldehyde-3-phosphate dehydrogenase)
- CCND1 (cyclin D1)
- RSAD2 (radical S-adenosyl methionine domain containing 2)
- FLNA (filamin A)
- FBXL7 (F-box and leucine rich repeat protein 7)
- STAT1 (signal transducer and activator of transcription 1)
- LOXL2 (lysyl oxidase like 2)
- LOX (lysyl oxidase)
- RNF213 (ring finger protein 213)
- RIGI (RNA sensor RIG-I)
- COL1A2 (collagen type I alpha 2 chain)
- ABCA1 (ATP binding cassette subfamily A member 1)
- IFIT3 (interferon induced protein with tetratricopeptide repeats 3)
- KCNMA1 (potassium calcium-activated channel subfamily M alpha 1)
- FSTL1 (follistatin like 1)
- HS3ST3A1 (heparan sulfate-glucosamine 3-sulfotransferase 3A1)
- RRBP1 (ribosome binding protein 1)
- TFPI (tissue factor pathway inhibitor)
- COL3A1 (collagen type III alpha 1 chain)
- SAMD9 (sterile alpha motif domain containing 9)
- PRELID2 (PRELI domain containing 2)
- MEIS2 (Meis homeobox 2)
- COL8A1 (collagen type VIII alpha 1 chain)
- NHS (NHS actin remodeling regulator)
- DKK3 (dickkopf Wnt signaling pathway inhibitor 3)
- KLF7 (KLF transcription factor 7)
- PARD3 (par-3 family cell polarity regulator)
- ITGA2 (integrin subunit alpha 2)
- HLA-C (major histocompatibility complex, class I, C)
- SAMD9L (sterile alpha motif domain containing 9 like)
- PXDN (peroxidasin)
- LHFPL2 (LHFPL tetraspan subfamily member 2)
- AGAP1 (ArfGAP with GTPase domain, ankyrin repeat and PH domain 1)
- TENM3 (teneurin transmembrane protein 3)
- SMYD3 (SET and MYND domain containing 3)
- COL4A2 (collagen type IV alpha 2 chain)
- BRIP1 (BRCA1 interacting DNA helicase 1)
- EGFR (epidermal growth factor receptor)
- HSP90B1 (heat shock protein 90 beta family member 1)
- EFNA5 (ephrin A5)
- OSMR (oncostatin M receptor)
- SLC39A11 (solute carrier family 39 member 11)
- CDK6 (cyclin dependent kinase 6)
- FNDC3B (fibronectin type III domain containing 3B)
- MB21D2 (Mab-21 domain containing 2)
- HNRNPA2B1 (heterogeneous nuclear ribonucleoprotein A2/B1)
- IFIT2 (interferon induced protein with tetratricopeptide repeats 2)
- HIVEP3 (HIVEP zinc finger 3)
- SEMA5A (semaphorin 5A)
- TPM1 (tropomyosin 1)
- MDM2 (MDM2 proto-oncogene)
- FRMD4A (FERM domain containing 4A)
- PHLDA1 (pleckstrin homology like domain family A member 1)
- APP (amyloid beta precursor protein)
- GBE1 (1,4-alpha-glucan branching enzyme 1)
- IMMP2L (inner mitochondrial membrane peptidase subunit 2)
- ZNF217 (zinc finger protein 217)
- ZNFX1 (zinc finger NFX1-type containing 1)
- ADAR (adenosine deaminase RNA specific)
- SCD (stearoyl-CoA desaturase)
- CANX (calnexin)
- PLXNA2 (plexin A2)
- SH3KBP1 (SH3 domain containing kinase binding protein 1)
- DIP2C (DIP2 acetate--CoA ligase C (putative))
- HDLBP (high density lipoprotein binding protein)
- FN1 (fibronectin 1)
- TUBB (tubulin beta class I)
- DDX60L (DExD/H-box 60 like)
- RAI14 (retinoic acid induced 14)
- ACTG1 (actin gamma 1)
- EXT1 (exostosin glycosyltransferase 1)
- RRM2 (ribonucleotide reductase regulatory subunit M2)
- ANTXR1 (ANTXR cell adhesion molecule 1)
- CD99 (CD99 molecule (Xg blood group))

Set: Darolutamide_A-172
Darolutamide perturbation in A-172 cell line (Tahoe Therapeutics)
